CPC006 HCC515 6H-chemistry 2804-10.0
Homo sapiens, Enrichr library LINCS L1000 Chem Pert

Set type: genes differentially expressed after treatment with a drug or compound
Resource: https://clue.io/

Up-regulated or higher (138):
- NUSAP1 (nucleolar and spindle associated protein 1)
- CALM3 (calmodulin 3)
- AMT (aminomethyltransferase)
- COPZ2 (coat protein complex I subunit zeta 2)
- ADRA2C (adrenoceptor alpha 2C)
- C6orf62 (chromosome 6 open reading frame 62)
- DSG2 (desmoglein 2)
- SLC35A1 (solute carrier family 35 member A1)
- ATG4B (autophagy related 4B cysteine peptidase)
- PHGDH (phosphoglycerate dehydrogenase)
- GYG2 (glycogenin 2)
- REG1CP (regenerating family member 1 gamma, pseudogene)
- UBE2C (ubiquitin conjugating enzyme E2 C)
- ANKRD10 (ankyrin repeat domain 10)
- KCNK1 (potassium two pore domain channel subfamily K member 1)
- RBM15B (RNA binding motif protein 15B)
- EML3 (EMAP like 3)
- TMEM258 (transmembrane protein 258)
- CEP76 (centrosomal protein 76)
- HFE (homeostatic iron regulator)
- MNAT1 (MNAT1 component of CDK activating kinase)
- SH3BP5 (SH3 domain binding protein 5)
- BSPRY (B-box and SPRY domain containing)
- HHEX (hematopoietically expressed homeobox)
- HOMER2 (homer scaffold protein 2)
- ANKRA2 (ankyrin repeat family A member 2)
- HNF4G (hepatocyte nuclear factor 4 gamma)
- KLHL21 (kelch like family member 21)
- FBL (fibrillarin rRNA 2'-O-methyltransferase)
- CDHR1 (cadherin related family member 1)
- GNAL (G protein subunit alpha L)
- FBXL12 (F-box and leucine rich repeat protein 12)
- SMC1A (structural maintenance of chromosomes 1A)
- ANXA4 (annexin A4)
- TKFC (triokinase and FMN cyclase)
- BATF (basic leucine zipper ATF-like transcription factor)
- ZNF586 (zinc finger protein 586)
- CCL25 (C-C motif chemokine ligand 25)
- RFC2 (replication factor C subunit 2)
- ANP32A (acidic nuclear phosphoprotein 32 family member A)
- AMZ2 (archaelysin family metallopeptidase 2)
- HNRNPA3 (heterogeneous nuclear ribonucleoprotein A3)
- GALNT11 (polypeptide N-acetylgalactosaminyltransferase 11)
- PRDX6 (peroxiredoxin 6)
- PPP2R2D (protein phosphatase 2 regulatory subunit Bdelta)
- ABRAXAS2 (abraxas 2, BRISC complex subunit)
- FOXC2 (forkhead box C2)
- APOE (apolipoprotein E)
- ISOC1 (isochorismatase domain containing 1)
- PSMC6 (proteasome 26S subunit, ATPase 6)
- EPOR (erythropoietin receptor)
- AZGP1P1 (AZGP1 pseudogene 1)
- IGHM (immunoglobulin heavy constant mu)
- FAM131B (family with sequence similarity 131 member B)
- DICER1 (dicer 1, ribonuclease III)
- CENPC (centromere protein C)
- ALDOB (aldolase, fructose-bisphosphate B)
- BTD (biotinidase)
- JUN (Jun proto-oncogene, AP-1 transcription factor subunit)
- ERLIN1 (ER lipid raft associated 1)
- KIF5C (kinesin family member 5C)
- HSPH1 (heat shock protein family H (Hsp110) member 1)
- CAPN11 (calpain 11)
- CDH3 (cadherin 3)
- GRID2 (glutamate ionotropic receptor delta type subunit 2)
- UBQLN2 (ubiquilin 2)
- PKLR (pyruvate kinase L/R)
- AGRN (agrin)
- AKAP9 (A-kinase anchoring protein 9)
- ANKRD36BP2 (ankyrin repeat domain 36B pseudogene 2)
- AKAP8L (A-kinase anchoring protein 8 like)
- LOXL1 (lysyl oxidase like 1)
- FNBP1 (formin binding protein 1)
- TCF12 (transcription factor 12)
- LYRM1 (LYR motif containing 1)
- KXD1 (KxDL motif containing 1)
- C11ORF48
- ISG20L2 (interferon stimulated exonuclease gene 20 like 2)
- CHAF1B (chromatin assembly factor 1 subunit B)
- AP2S1 (adaptor related protein complex 2 subunit sigma 1)
- AASS (aminoadipate-semialdehyde synthase)
- TRAPPC11 (trafficking protein particle complex subunit 11)
- CEACAM7 (CEA cell adhesion molecule 7)
- POLD4 (DNA polymerase delta 4, accessory subunit)
- BAP1 (BRCA1 associated deubiquitinase 1)
- TAF4 (TATA-box binding protein associated factor 4)
- VWA7 (von Willebrand factor A domain containing 7)
- APOC4 (apolipoprotein C4)
- PPAN (peter pan homolog)
- RBM48 (RNA binding motif protein 48)
- CCND3 (cyclin D3)
- BRCA2 (BRCA2 DNA repair associated)
- BAX (BCL2 associated X, apoptosis regulator)
- APEH (acylaminoacyl-peptide hydrolase)
- RER1 (retention in endoplasmic reticulum sorting receptor 1)
- ASRGL1 (asparaginase and isoaspartyl peptidase 1)
- CALCRL (calcitonin receptor like receptor)
- POLG2 (DNA polymerase gamma 2, accessory subunit)
- ANGPTL2 (angiopoietin like 2)
- HADHA (hydroxyacyl-CoA dehydrogenase trifunctional multienzyme complex subunit alpha)
- HSP90B1 (heat shock protein 90 beta family member 1)
- ASGR2 (asialoglycoprotein receptor 2)
- COPS7A (COP9 signalosome subunit 7A)
- AURKA (aurora kinase A)
- DNAI2 (dynein axonemal intermediate chain 2)
- CNTN1 (contactin 1)
- CLEC16A (C-type lectin domain containing 16A)
- CDON (cell adhesion associated, oncogene regulated)
- SOX11 (SRY-box transcription factor 11)
- MELK (maternal embryonic leucine zipper kinase)
- COL4A3 (collagen type IV alpha 3 chain)
- DHFR (dihydrofolate reductase)
- ARID5A (AT-rich interaction domain 5A)
- CFH (complement factor H)
- COL11A2 (collagen type XI alpha 2 chain)
- ITGB3 (integrin subunit beta 3)
- DVL1 (dishevelled segment polarity protein 1)
- PLCB3 (phospholipase C beta 3)
- SLC27A3 (solute carrier family 27 member 3)
- B9D2 (B9 domain containing 2)
- ALOX15 (arachidonate 15-lipoxygenase)
- GLRX3 (glutaredoxin 3)
- C5 (complement C5)
- TIMP2 (TIMP metallopeptidase inhibitor 2)
- NREP (neuronal regeneration related protein)
- NOP16 (NOP16 nucleolar protein)
- MAIP1 (matrix AAA peptidase interacting protein 1)
- AQP1 (aquaporin 1 (Colton blood group))
- DGCR11 (DiGeorge syndrome critical region gene 11)
- DCUN1D4 (defective in cullin neddylation 1 domain containing 4)
- KNL1 (kinetochore scaffold 1)
- PTK2B (protein tyrosine kinase 2 beta)
- ESR1 (estrogen receptor 1)
- CACNA1B (calcium voltage-gated channel subunit alpha1 B)
- ARIH2 (ariadne RBR E3 ubiquitin protein ligase 2)
- RITA1 (RBPJ interacting and tubulin associated 1)
- CYLD (CYLD lysine 63 deubiquitinase)
- UBE3B (ubiquitin protein ligase E3B)

Down-regulated or lower (96):
ACRV1, ACSBG1, ADCK2, AMDHD2, ANGEL2, ANK2, API5, AREG, ARHGAP33, ASGR1, ATP2B1, BCL6, BCLAF1, BHLHE40, BLOC1S1, C1orf35, CA4, CACNB1, CALM1, CARMIL1, CCDC33, CCDC40, CCT8L2, CCZ1, CD164,
CD3E, CDC14A, CDK10, CEP164, CHN2, CHRNG, CLN3, CNOT7, COPB2, COPS7B, COPS8, CPNE6, CPSF7, CTTN, DCP1A, DDR1, DENR, DLGAP1, DNAJB1, DPT, DTNA, DTX2, ECEL1, EFNA4, EGFR,
EIF1, EPB41L1, EPOR, EYA2, FERMT2, FFAR2, FXYD6, GABRR2, GFRA3, GNAS, GPD2, GUSB, GUSBP11, H2AC4, H2BC5, H2BC8, HAVCR1, HBB, HBS1L, HESX1, HSPA1A, HTR3A, IFNW1, IL1R1, ISL1,
KBTBD11, KCNQ3, MTCL1, NAV2, NPM1, NR3C1, PCM1, PDE4DIP, PIGF, PPY, PRKCI, RBM6, SPAG7, TFAP2A, TP53BP1, TUBB6, XBP1, ZNF274, ZNF821, ZNF83, ZNF862
